# FZD7 knockdown 96h A549

Organism: Homo sapiens
Source: Enrichr library L1000 Kinase and GPCR Perturbations
Set type: genes differentially expressed after knockdown, knockout, mutation or overexpression of the named gene
Resource: https://clue.io/

Up-regulated or higher (300):
ABCC10, ACAD8, ACSL6, ACVRL1, ADAM3A, ADARB1, AKAP5, AKAP9, ALG12, ALX4, AMZ2, AOAH, AP3B2, APOBR, APOL3, ARHGEF15, ART1, ASB8, ATG10, ATP11B, ATP5PF, ATXN3L, AVPR1A, BCKDK, BRSK2,
C5, C8G, CABP2, CACNA1E, CAMK1, CAPN2, CASP10, CCAR2, CCDC87, CD68, CDADC1, CDC42EP1, CEND1, CHAT, CHRM4, CHRNA4, CITED2, CLCNKB, CLDN11, CLOCK, CNTN2, COPG2IT1, CPLANE2, CRACDL, CRHR1,
CSNK2A2, CTAG2, CUL7, CYBC1, DAGLA, DENND6B, DGCR8, DIPK2B, EEA1, EFNA2, EMC2, EML2, EMP2, EMSY, ERBB3, EXOSC1, EXT1, FAIM2, FANCE, FBXO38, FBXW10B, FCAR, FICD, FOXB1, FOXD3,
FRMPD1, FRMPD4, FRY, FXR1, GADD45A, GALNT8, GBX1, GHRHR, GLI2, GNA15, GNAO1, GNRH2, GNRHR, GPR50, GPR85, GPSM3, GRAP2, GRIN2C, GRIP1, GRM2, GSC2, GSN-AS1, GTF2A1, GTF2B, H3C6,
H4C13, H4C6, HCN4, HCRTR1, HECW1, HERC2, HGS, HIKESHI, HLA-A, HLA-B, HMBOX1, HOXD1, HP, HSPB1, IBA57, ICAM1, ICAM3, ICOSLG, IFNAR2, IL27RA, IMPG2, INSL6, IQSEC2, IREB2, IRF4,
ITFG2, JCAD, JPH3, KCNA10, KCNE1, KCTD17, KDR, KIAA0319, KIAA0408, KIAA0930, KIF17, KIF25-AS1, KIF5A, KLC2, KLF11, KLHDC2, KMT2D, KRT8, LAP3, LINC00574, LINC01558, LINC01711, LOC100170939, LOC100507164, LPAR2,
LRIT1, LRRK1, LTB, LY6G5C, MAFF, MAGEB1, MAGEC1, MAP4K3, MAPK8IP2, MAU2, MC3R, MEGF8, MGAT3, MINDY2, MIP, MMP8, MRNIP, MT3, MTMR8, MUSK, MYH4, NAB2, NARF, NDRG4, NEUROD4,
NFKBIE, NOL4, NPFF, NR1H2, NR2E3, OCM2, OR52A1, OSBPL1A, P2RY6, PAPPA2, PELP1, PER1, PEX6, PGPEP1, PHAF1, PI4KB, PIGG, PIK3C3, PIK3R3, PKD2L2, PLCB2, PPARA, PPP4R2, PRAMEF12, PRCC,
PRKG1, PRMT8, PRX, PSMA5, PTAFR, PTH2R, PTPRB, PVT1, RAB35, RAB6A, RASIP1, RBBP9, RBM48, RBMXL2, RELA, RGR, RGS6, RHCE, RHD, RNF125, RNF17, RNF19B, RNF34, ROBO4, ROCK1,
RSPH6A, RXFP3, SCN2B, SDHD, SERGEF, SF3B2, SIDT1, SIRT5, SLAMF7, SLC15A3, SLC25A42, SLC29A1, SLC48A1, SLC5A5, SLC5A7, SLC66A2, SLC6A5, SMPDL3B, SMURF1, SNAPC4, SNCB, SRF, SRPK2, SRY, SSH3,
SSX1, ST6GALNAC2, ST8SIA3, ST8SIA5, SYK, TAF7L, TBR1, TBX10, TBX5, TBXT, TCP10L, TEX13B, TF, TH, THPO, TLR2, TNFAIP3, TNFSF13, TNFSF18, TNP2, TRIM29, TRIM46, TUB, TYMP, UBR2,
VPS9D1, WASF2, WBP2, WRNIP1, YJU2, ZBED4, ZBTB22, ZEB2, ZFP69B, ZIC4, ZNF136, ZNF16, ZNF204P, ZNF211, ZNF236, ZNF280A, ZNF280B, ZNF324, ZNF324B, ZNF358, ZNF549, ZNF7, ZNF8, ZPR1P1, ZXDB

Down-regulated or lower (300):
AAGAB, AAR2, ABAT, ABCB8, ACACA, ADAMTS3, ADGRE5, ADRA1A, AIMP2, ALDH4A1, ALKBH1, ALKBH4, ANKRD26, AP4S1, APEX1, APRT, ARHGEF5, ARMH3, ASB1, ASPH, ASTN2, ATP5F1E, ATP5MG, ATP6V0A1, ATRAID,
AVL9, B4GALT2, B4GALT4, BARD1, BAZ2B, BCKDHB, BLZF1, BORCS6, BRF2, C2orf42, CACNA2D1, CACNG1, CADPS, CALB2, CARD10, CASP8, CCDC9, CCR6, CD24, CD320, CD44, CDC25B, CELA2A, CENPA, CEP85,
CFAP70, CLBA1, CLDN3, CNKSR1, CNPY4, COA3, COL4A1, COL4A4, COQ3, COTL1, CPNE7, CR1, CTPS2, CTSL, CUTC, CWF19L1, CYP3A7, DBI, DDX18, DIAPH3, DIO1, DOK4, DPY19L1, DPY19L2P2, DPYSL4,
DUSP3, DUSP8, DZIP3, EIF4EBP1, ELK1, ENOPH1, EPHA3, EPS8, EXOSC8, FAM186A, FANCC, FBXO5, FCGR1A, FCN2, FKTN, FLJ11710, FPGS, FUBP3, GBF1, GDF15, GEM, GGA2, GLI1, GLRX3, GMEB1,
GNA12, GNAS, GNG4, GOLM1, GPATCH2, GRTP1, HDDC2, HESX1, HGF, HIF1AN, HIGD1A, HKDC1, HMOX1, HOXB7, HRH1, HSBP1, HSP90AA1, IARS2, IDI1, IDI2-AS1, IFNA5, INTS7, INVS, IPCEF1, ITGAE,
KCNC2, KCNJ16, KDM1A, KDM4A, KDM4D, KDM5D, KIF18A, KIFC3, KIR3DX1, KLF6, KLHDC4, KLHL7, KLKB1, KPNA2, KRR1, LCAT, LCT, LDLR, LIMK1, LMO1, LOC440434, LOC730227, LOXL2, LPAR1, LRP5L,
LRRC20, LRRC31, LSM1, LSM5, LYPLA2P1, MACROH2A2, MAPKAP1, MATCAP2, MCF2, MCTS1, MED4, MEIS2, MID1, MROH9, MRPL28, MRPS34, MTRR, MVB12B, MYC, MYF5, MYOF, MYOG, MYOZ3, N4BP2L2-IT2, NAP1L4,
NDUFB6, NECAB3, NEDD4, NEK2, NFATC1, NFIB, NIN, NIT2, NOC4L, NPDC1, NT5E, NUBP2, NUCLEOLIN, NUP62CL, OPA1, ORC5, OTUD3, PAICS, PALS2, PAPSS2, PARD3, PCCA, PCDHA2, PCLAF, PCNX2,
PDCD1, PDLIM1, PGAM1, PGAP1, PGRMC1, PI4K2A, PLEC, PNLIP, PNPLA4, POLR2E, PPP1R7, PPP6R3, PRELID3A, PREX2, PRKD1, PRR13, PRSS23, PRSS3, PSMB5, PSMB6, PSMD11, PTPA, R3HDM4, RAB1B, RAB29,
RASGRP2, RBM19, RBM34, RBMX2, RNGTT, RPL41, RPS4Y1, SCCPDH, SCTR, SELP, SEMA3A, SEPTIN9, SETD1A, SGSH, SLC25A21, SLC37A4, SLC3A1, SMC1A, SNAPC5, SND1, SND1-IT1, SNX17, SPAG16, SQSTM1, SREK1,
SRSF7, SSB, STAG2, STK25, STOML2, STRA6, STX2, STXBP2, SYDE1, TAF9B, TCF12, TCF25, TCTN3, TGFBI, TGIF2, THOP1, TLE1, TLR6, TM9SF3, TMEM121, TMEM160, TMOD3, TMPO, TNPO3, TOMM22,
TRMT61B, TSC1, TSC22D2, TTC12, UBE2H, UBE2V2, UBL4A, UCHL3, URM1, USH1C, USP49, USP6NL, UTP20, VPS41, XPNPEP1, XPO4, XPO6, YIPF1, ZBTB5, ZFHX3, ZFTA, ZNF148, ZNF205-AS1, ZNF234, ZNF334
